Organism: Homo sapiens
Source: Harmonizome dataset LINCS L1000 CMAP Chemical Perturbation Consensus Signatures
Set type: small molecule perturbation
Association: gene-small molecule associations by differential expression of gene following small molecule perturbation
Measurement: gene expression by L1000 assay

Increased expression (2):
- CEBPD (CCAAT enhancer binding protein delta)
- GADD45B (growth arrest and DNA damage inducible beta)

Gene set: gallic-acid
